Organism: Homo sapiens
Source: Enrichr library RNAseq Automatic GEO Signatures Human
Set type: genes differentially expressed between conditions of a GEO RNA-seq study

Up-regulated or higher (250):
AARS1, ABCA2, ABCB8, ABCC6, ABCF1, ABCF3, ABHD4, ACO2, ACTN4, ACTR1A, ACVR1B, ADAM15, ADRM1, AGPAT3, AIFM2, AKT2, ALDH4A1, ALX3, AMBRA1, ANAPC5, ANKRD52, ANXA6, AP2A1, ASL, ATG13,
ATG9A, ATP6V0A1, ATP6V0D1, BCL2L1, BLTP2, C6orf89, CAPN1, CCDC22, CCDC85C, CD151, CD81, CDK5RAP2, CHD4, CHID1, CLPTM1, CMTR1, CORO1B, CRAT, CS, CYB561A3, CYB561D1, DAB2IP, DCTN1, DDX23, DENND1C,
DHDDS, DHX30, DHX38, DNAJC11, DNAJC5, DNM2, DPAGT1, DYNC1H1, EEFSEC, EIF3B, EIF4G1, ELAC2, ELMO2, ELOVL1, ENO1, ENTPD6, EPHA1, ESYT1, EXTL3, FADS2, FASN, FBXW5, FLII, FMC1-LUC7L2, FTSJ3,
GBF1, GCC1, GCN1, GLB1, GORASP1, GPAA1, GPAT4, GPATCH4, GPR107, GRN, GTF3C1, HDAC6, HGSNAT, HIF1AN, HIRA, HSP90AB1, HSPA8, HUWE1, IBA57, ICMT, INHBE, INTS5, IPO13, IRAK1, KDM4A,
KHNYN, KIF1C, KLF13, KLHDC7A, KLHL22, KRT8, LAMB2, LAMP1, LARGE1, LAS1L, LASP1, LDLRAP1, LETM1, LMNA, LONP1, LRRC20, LRRC41, MAFG, MAP3K9, MARS1, MED22, MED24, METTL13, MGAT4B, MLEC,
MTOR, MUL1, MXD4, MYO1C, N4BP1, NACC1, NDST1, NDUFS2, NELFB, NINJ1, NMT1, NOP14, NOP9, NPLOC4, NRBP1, NUB1, OPA3, P4HB, PCNX3, PDCD11, PDXK, PFKL, PGAP6, PGLYRP2, PI4KA,
PI4KB, PIGO, PIGR, PIGT, PIP4K2C, PITPNM1, PKLR, PLEKHM2, PMPCA, POLDIP3, POLR1A, POLR2E, PRMT5, PSAP, PSMD1, PSMD2, PSMD3, PSME3, PTPA, PYGB, R3HCC1L, RGP1, RNF123, RP11-49K24.6, RP4-608O15.3,
RTCB, RTL10, SAE1, SAMM50, SART3, SCAMP2, SCAMP3, SCARB1, SCD, SCYL1, SDC1, SDF4, SEC61A1, SIDT2, SIL1, SLC12A4, SLC25A44, SLC29A1, SLC38A12, SLC39A7, SLC4A2, SLC6A12, SLC7A6OS, SLC9A8, SLCO2B1,
SMG5, SOCS7, SPAG5, SPNS1, SPTAN1, SQSTM1, STIP1, STK40, SULF2, SUOX, TBC1D16, TBC1D9B, TBCD, TEX261, THEM6, TIMM44, TKT, TMEM102, TMEM63A, TRAF7, TRAP1, TRIM25, TRPC4AP, TSPAN17, TTI1,
TUBA1C, TUBB2A, TUBB4B, TUBG1, TXLNA, UBFD1, UBL7, UBN1, UNC119B, UNC13B, USP19, USP22, USP5, VAC14, VARS1, VCP, VPS18, VRK3, XPO6, XRCC6, YIF1B, ZDHHC3, ZNF317, ZNF398, ZNF740

Down-regulated or lower (250):
IMPA1, FUT2, SKA1, DEPP1, MPC1, PTGS2, ZFP36, AIG1, NAT1, BLNK, RP11-325O24.5, RCL1, SAP18, MED30, NR4A1, BTBD9, KCNJ6, RPS20, RPL3P4, LYSMD2, PNRC1, GPRC5A, PTN, NR4A2, NDUFB1,
YAE1, GLRX5, ST3GAL6, CTD-2510F5.6, ENY2, GPR85, CTBP2, LSM6, CTC-575D19.1, SIAH1, RGS2, BTG1, DUSP2, ZNF383, PIPSL, SREK1IP1, PIGBOS1, CDKN1C, CCDC196, EBF1, PDCD5, MZT1, TSC22D2, ZNRF2, TNFSF13B,
LPAR4, C18orf32, PELI2, ZC3H6, MLLT3, TMEM14C, KLF4, LHX2, RNF175, ZCCHC9, SFT2D3, H3-3A, SOCS3, FAM174A, GABPB1, HNRNPD, CCDC71L, ZNF114, TMA7, PDGFRL, RNF7, TNFSF12-TNFSF13, TZMP1, SOCS2, RP11-217O12.1,
FST, PPP1R1C, RPL22L1, IMMP1L, DUSP1, KLHDC1, PPP1R3G, RASD1, RSL24D1, MAFF, CTD-2062F14.2, CAMTA1, CEBPD, CCN1, ACYP2, LMO4, TMEM14B, IDNK, RPLP0P2, CFAP90, RPSAP48, GATA3, CSRNP1, DUSP5, BMPR1B,
IRS2, UGT1A8, HPR, DORIP1, SLITRK5, RPS6KA6, DPP6, LCMT2, SMS, C11orf71, RP11-361M4.1, PAN3, KCNJ2, LRRC70, IRF2BP2, RPS25, EGR1, CLEC2B, ASPA, DUSP10, MTCP1, PEBP1, MCMDC2, DPPA4, SINHCAFP3,
NFKBIA, FRA10AC1, TCIM, C1orf52, CHRAC1, MTCO1P12, SVIP, ZBTB25, AMIGO2, RBIS, TOR1AIP2, DIPK2A, SS18L2, NEUROD2, TERF2IP, ID2, HLA-V, NEUROD1, SPIDR, SRSF8, FOXP1, NECAB1, THOC7, PRRG3, YWHAQP5,
RAB12, PLEKHA3, CEBPB, NPAS3, CD47, FGF23, RP11-452N17.1, CFHR2, TMEM233, TLNRD1, HPRT1, NKRF, FOSB, MTHFD2L, CXCR4, MTCO3P22, PSG2, IGFBP1, RP11-38O23.4, ALG13, SMIM26, RP11-814E24.1, FAM89A, MTHFS, TRAPPC2,
MAGI2, COX17, CCDC59, NDUFV2, NUDT19, EBPL, CCDC152, APOLD1, LURAP1L, TBC1D3E, MAP3K8, RUFY2, RPL37, LIPT1, DPY30, NPM1P40, OPHN1, ADPRM, PELI1, RHOB, DNAJC25-GNG10, RP11-113I24.1, SOWAHA, AADACP1, PHLDA1,
CMAHP, MTND1P23, ZNF121, NPM1P25, MTND4P24, DNAJC19, HEBP2, GADD45B, MAS1, SPRY1, KRT10, VMP1, CAMLG, MT1B, PRDM1, RBMS1, ANKRD37, CCL3, CXCL2, TGIF1, RGS1, CREM, GLTP, RNF149, NACA4P,
BTG3, EMX2, SELENOK, VCF2, LDLRAD2, TCF7L2, FOXH1, GATA6, KCNK1, PET117, COQ6, SPX, PPIAL4G, SOX11, RPS13, GADD45G, DNAJC12, RPL38, ZFAND5, MBD2, ZNF969P, BBIP1, FOS, PHACTR1, N4BP2L1

Gene list: Spectrum Non-Alcoholic Fatty Liver GSE135251 1
Study: GSE135251
